# CPC013 HT29 6H-BRD-K05520923-10.0

Organism: Homo sapiens
Source: Enrichr library LINCS L1000 Chem Pert
Set type: genes differentially expressed after treatment with a drug or compound
Resource: https://clue.io/

Up-regulated or higher (12):
ARHGAP28 DLGAP4 BATF CR2 NOTCH1 NAXD FRS2 DSG2 ADH5 C5 CBFA2T2 CA12

Down-regulated or lower (5):
CFLAR, NRG1, ECPAS, CLOCK, FAM120A
